Set: lysergol-3261
Species: Homo sapiens
Database: Harmonizome dataset CMAP Signatures of Differentially Expressed Genes for Small Molecules
Set type: small molecule perturbation
Association: gene-small molecule associations by differential expression of gene following small molecule perturbation
Measurement: gene expression by microarray

Increased expression (100):
- PREX2 (phosphatidylinositol-3,4,5-trisphosphate dependent Rac exchange factor 2)
- HOXA4 (homeobox A4)
- NF1 (neurofibromin 1)
- CEACAM5 (CEA cell adhesion molecule 5)
- ZDHHC11 (zDHHC palmitoyltransferase 11)
- MID1 (midline 1)
- SUGP1 (SURP and G-patch domain containing 1)
- LRRC23 (leucine rich repeat containing 23)
- NNAT (neuronatin)
- BMP5 (bone morphogenetic protein 5)
- NFX1 (nuclear transcription factor, X-box binding 1)
- MOCS3 (molybdenum cofactor synthesis 3)
- ITGB5 (integrin subunit beta 5)
- KYAT1 (kynurenine aminotransferase 1)
- CTBP2 (C-terminal binding protein 2)
- SLC12A4 (solute carrier family 12 member 4)
- ATRNL1 (attractin like 1)
- SMC4 (structural maintenance of chromosomes 4)
- VPS13B (vacuolar protein sorting 13 homolog B)
- TWF2 (twinfilin actin binding protein 2)
- LEFTY2 (left-right determination factor 2)
- CCPG1 (cell cycle progression 1)
- CACNA1I (calcium voltage-gated channel subunit alpha1 I)
- GLB1L (galactosidase beta 1 like)
- CXCR4 (C-X-C motif chemokine receptor 4)
- SLC7A8 (solute carrier family 7 member 8)
- SCAF4 (SR-related CTD associated factor 4)
- FLT4 (fms related receptor tyrosine kinase 4)
- SLC7A2 (solute carrier family 7 member 2)
- DSC2 (desmocollin 2)
- AKAP8L (A-kinase anchoring protein 8 like)
- IGFBP5 (insulin like growth factor binding protein 5)
- C3AR1 (complement C3a receptor 1)
- PPFIBP2 (PPFIB scaffold protein 2)
- ZFHX4 (zinc finger homeobox 4)
- NDUFAF5 (NADH:ubiquinone oxidoreductase complex assembly factor 5)
- NR2F1 (nuclear receptor subfamily 2 group F member 1)
- SERPINE2 (serpin family E member 2)
- SPART (spartin)
- TAP2 (transporter 2, ATP binding cassette subfamily B member)
- MUC5AC (mucin 5AC, oligomeric mucus/gel-forming)
- DNAJC4 (DnaJ heat shock protein family (Hsp40) member C4)
- CNTFR (ciliary neurotrophic factor receptor)
- SWAP70 (switching B cell complex subunit SWAP70)
- GLS (glutaminase)
- NUMA1 (nuclear mitotic apparatus protein 1)
- PIK3IP1 (phosphoinositide-3-kinase interacting protein 1)
- GK (glycerol kinase)
- KCNH2 (potassium voltage-gated channel subfamily H member 2)
- A1CF (APOBEC1 complementation factor)
- BTRC (beta-transducin repeat containing E3 ubiquitin protein ligase)
- ZNF428 (zinc finger protein 428)
- RPL35A (ribosomal protein L35a)
- AIPL1 (AIP like 1 HSP90 co-chaperone)
- ZFHX2 (zinc finger homeobox 2)
- NR2E3 (nuclear receptor subfamily 2 group E member 3)
- NUP88 (nucleoporin 88)
- GPR143 (G protein-coupled receptor 143)
- AHNAK2 (AHNAK nucleoprotein 2)
- FGF2 (fibroblast growth factor 2)
- PYHIN1 (pyrin and HIN domain family member 1)
- SLC7A11 (solute carrier family 7 member 11)
- TRMT9B (tRNA methyltransferase 9B (putative))
- PTPRCAP (protein tyrosine phosphatase receptor type C associated protein)
- DUSP13B (dual specificity phosphatase 13B)
- RAD51D (RAD51 paralog D)
- SNAPC3 (small nuclear RNA activating complex polypeptide 3)
- DMTN (dematin actin binding protein)
- HPS1 (HPS1 biogenesis of lysosomal organelles complex 3 subunit 1)
- ATP7A (ATPase copper transporting alpha)
- KMO (kynurenine 3-monooxygenase)
- CFLAR (CASP8 and FADD like apoptosis regulator)
- SCUBE3 (signal peptide, CUB domain and EGF like domain containing 3)
- N4BP2L2-IT2 (N4BPL2 intronic transcript 2)
- CPNE7 (copine 7)
- F5 (coagulation factor V)
- CBL (Cbl proto-oncogene)
- JUN (Jun proto-oncogene, AP-1 transcription factor subunit)
- MET (MET proto-oncogene, receptor tyrosine kinase)
- KLHL20 (kelch like family member 20)
- TSC22D2 (TSC22 domain family member 2)
- FCAR (Fc alpha receptor)
- AKR1B1 (aldo-keto reductase family 1 member B)
- IRF2BP1 (interferon regulatory factor 2 binding protein 1)
- EFR3B (EFR3 homolog B)
- TOP3A (DNA topoisomerase III alpha)
- CASP2 (caspase 2)
- MUL1 (mitochondrial E3 ubiquitin protein ligase 1)
- RUFY3 (RUN and FYVE domain containing 3)
- CYLC1 (cylicin 1)
- OGG1 (8-oxoguanine DNA glycosylase)
- FSCN1 (fascin actin-bundling protein 1)
- MTM1 (myotubularin 1)
- CFAP410 (cilia and flagella associated protein 410)
- SCAND2P (SCAN domain containing 2 pseudogene)
- GIT1 (GIT ArfGAP 1)
- RIN2 (Ras and Rab interactor 2)
- ANKLE2 (ankyrin repeat and LEM domain containing 2)
- DMPK (DM1 protein kinase)
- BCL11A (BCL11 transcription factor A)

Decreased expression (98):
- ACOT8 (acyl-CoA thioesterase 8)
- ACTL8 (actin like 8)
- ACYP2 (acylphosphatase 2)
- ADPRM (ADP-ribose/CDP-alcohol diphosphatase, manganese dependent)
- ADRA2C (adrenoceptor alpha 2C)
- ALS2CL (ALS2 C-terminal like)
- APLP1 (amyloid beta precursor like protein 1)
- APOO (apolipoprotein O)
- AXIN1 (axin 1)
- BTBD2 (BTB domain containing 2)
- C14orf93 (chromosome 14 open reading frame 93)
- CA5BP1 (carbonic anhydrase 5B pseudogene 1)
- CABIN1 (calcineurin binding protein 1)
- CALCOCO1 (calcium binding and coiled-coil domain 1)
- CAPN5 (calpain 5)
- CBLL1 (Cbl proto-oncogene like 1)
- CBX4 (chromobox 4)
- CBX8 (chromobox 8)
- CCDC9 (coiled-coil domain containing 9)
- CDK3 (cyclin dependent kinase 3)
- CLASRP (CLK4 associating serine/arginine rich protein)
- CPSF4 (cleavage and polyadenylation specific factor 4)
- CRY2 (cryptochrome circadian regulator 2)
- CTC1 (CST telomere replication complex component 1)
- DEAF1 (DEAF1 transcription factor)
- DNAJC28 (DnaJ heat shock protein family (Hsp40) member C28)
- DYRK3 (dual specificity tyrosine phosphorylation regulated kinase 3)
- EHD3 (EH domain containing 3)
- EIF5A2 (eukaryotic translation initiation factor 5A2)
- ERN2 (endoplasmic reticulum to nucleus signaling 2)
- EXD3 (exonuclease 3'-5' domain containing 3)
- F2R (coagulation factor II thrombin receptor)
- FADS2 (fatty acid desaturase 2)
- FAM131A (family with sequence similarity 131 member A)
- FAM184A (family with sequence similarity 184 member A)
- FICD (FIC domain protein adenylyltransferase)
- GADD45G (growth arrest and DNA damage inducible gamma)
- GCA (grancalcin)
- GNAZ (G protein subunit alpha z)
- GPR27 (G protein-coupled receptor 27)
- GRB7 (growth factor receptor bound protein 7)
- GRTP1 (growth hormone regulated TBC protein 1)
- GTF3C5 (general transcription factor IIIC subunit 5)
- H4C6 (H4 clustered histone 6)
- HOXC13 (homeobox C13)
- HYI (hydroxypyruvate isomerase (putative))
- IL4R (interleukin 4 receptor)
- INPP5E (inositol polyphosphate-5-phosphatase E)
- IQSEC2 (IQ motif and Sec7 domain ArfGEF 2)
- ITGA3 (integrin subunit alpha 3)
- JMJD4 (jumonji domain containing 4)
- KCTD7 (potassium channel tetramerization domain containing 7)
- KIAA0319L (KIAA0319 like)
- KIFC1 (kinesin family member C1)
- KLK5 (kallikrein related peptidase 5)
- LHPP (phospholysine phosphohistidine inorganic pyrophosphate phosphatase)
- LRRC61 (leucine rich repeat containing 61)
- MGC12488
- MICAL1 (microtubule associated monooxygenase, calponin and LIM domain containing 1)
- NFKBIL1 (NFKB inhibitor like 1)
- NOD1 (nucleotide binding oligomerization domain containing 1)
- NPIPB3 (nuclear pore complex interacting protein family member B3)
- NPTX1 (neuronal pentraxin 1)
- OR7E156P (olfactory receptor family 7 subfamily E member 156 pseudogene)
- ORAI3 (ORAI calcium release-activated calcium modulator 3)
- OVOL1 (ovo like transcriptional repressor 1)
- PIM1 (Pim-1 proto-oncogene, serine/threonine kinase)
- PLD2 (phospholipase D2)
- PLEKHF1 (pleckstrin homology and FYVE domain containing 1)
- POLL (DNA polymerase lambda)
- PRAMEF11 (PRAME family member 11)
- PTGES2 (prostaglandin E synthase 2)
- RAB5B (RAB5B, member RAS oncogene family)
- RAP1GAP2 (RAP1 GTPase activating protein 2)
- RBM15B (RNA binding motif protein 15B)
- SECTM1 (secreted and transmembrane 1)
- SEMA4A (semaphorin 4A)
- SETD1A (SET domain containing 1A, histone lysine methyltransferase)
- SIX1 (SIX homeobox 1)
- SLC1A5 (solute carrier family 1 member 5)
- SLC44A1 (solute carrier family 44 member 1)
- SND1-IT1 (SND1 intronic transcript 1)
- SRPX (sushi repeat containing protein X-linked)
- TAF4B (TATA-box binding protein associated factor 4b)
- TBC1D17 (TBC1 domain family member 17)
- THBS3 (thrombospondin 3)
- TIMM50 (translocase of inner mitochondrial membrane 50)
- TKFC (triokinase and FMN cyclase)
- TOP6BL (TOP6B like initiator of meiotic double strand breaks)
- USP20 (ubiquitin specific peptidase 20)
- VEGFC (vascular endothelial growth factor C)
- WDR62 (WD repeat domain 62)
- XAB2 (XPA binding protein 2)
- XRCC3 (X-ray repair cross complementing 3)
- ZNF276 (zinc finger protein 276)
- ZNF282 (zinc finger protein 282)
- ZNF350 (zinc finger protein 350)
- ZNF778 (zinc finger protein 778)
